Ly6C Monocytes Descendants Acetaminophen-Induced GSE95182 1
Mus musculus, Enrichr library RNAseq Automatic GEO Signatures Mouse

Study: GSE95182
Set type: genes differentially expressed between conditions of a GEO RNA-seq study

Up-regulated or higher (250):
Mcf2l, Hipk1, Zrsr2-ps1, Zfp593os, Cish, Tbc1d8, Prnp, Ncoa3, Ccl3, Abhd2, Il1rn, Igfbp6, Fmnl2, Gpr35, Csrnp1, Rbm39, 4930519G04Rik, Cxcl3, Copg2, Chd2, Bhlhe40, Sub1, 4921524J17Rik, Cd44, Slc9a6,
Rgcc, Vsir, Stk16, Fpr1, Vps54, Mt2, Arf2, Id2, Ccdc117, Acsl1, Tle1, Rnf169, Rbms2, Flt1, St3gal4, Spr-ps1, Wfdc17, Cd177, G2e3, Hmgcs2, Vta1, Cxcr1, Lrrc32, Noct, Cbx1,
Tacc1, Havcr2, C2cd2l, Dgat2, Slfn1, Dmtf1, Stimate, Glipr2, Gabra2, Fabp4, Cited2, Pde4b, Med12l, Ackr2, Tarm1, Tra2a, Clec1b, Ifitm1, Smap2, Cd53, Adam10, Fabp5, Slc15a3, Srp19, Pla2g7,
Cd164, Herpud1, Clcn5, Cd33, Olr1, Hilpda, Tiparp, Phactr1, Tuba4a, Hivep3, Cap1, Sft2d2, Cebpd, Unc45b, D16Ertd472e, Cxcl1, Xiap, Pcsk2, Serpina3g, Cbl, Tes, Galnt18, Sos2, Zfp609, Rell1,
Tcp11l2, Deptor, Rai2, Srgn, Pik3ip1, Nfkbia, Msl3, Sla, Cd300lf, H13, Ing3, Nos2, Mat1a, Entpd3, Igf1r, Slfn2, Ttc5, Ggt5, Il6st, Cyyr1, Clec4n, Tgm2, Pnpla2, Il1r1, Kdm6b,
Kdm7a, Creb3l1, Treml2, Rock1, Klf13, Ugcg, Ffar2, Plxnc1, Il1r2, Runx1, Hk3, Ubl3, Clint1, C3, Kctd20, Clec12a, Arrdc4, Wfdc21, Creb5, Sprr2a2, Tnrc6b, C1rl, Csf1, Cd84, Cdc73,
Klf9, Nfil3, Ankrd66, Plaur, Abcd2, Nsf, Pnp, Ccnjl, Gab2, Tmem181b-ps, Dclre1b, Crispld2, Ch25h, Ifngr1, Ap1b1, Irf7, Inpp1, Rsrc1, Naaa, Washc2, Socs2, Tnfaip3, Mustn1, Ipo11, Fgfr1,
Rab37, Dennd1b, Cmtm8, Hs3st3b1, Peli1, Jcad, Rlim, Pten, Vwf, Jdp2, G0s2, Lrrc8c, Prickle2, Epas1, Pi16, Relt, Ccnl1, Bcl2a1b, Srp9, Baz2b, Cd14, Cxcl2, Dnajb9, Cd300ld, Gm4994,
Egln3, Il18rap, Gm9443, Rad1, Jak2, Zc3h12a, Gm15481, Selp, Chd9, Ccar2, Spcs2, Xbp1, S100a8, Tceal9, Coxfa4l3, Sema6d, Ak2, Trpv2, Rbbp6, Dpysl3, Map1a, Mzf1, Lilra6, Acadsb, Ctsl,
Rnf19b, Rab44, Setd4, Ltc4s, Tuba8, Rdh12, Col13a1, Cass4, Qsox1, Shroom2, Mt1, Fkbp5, Cd47, Lair1, Zbtb6, Mthfs, Pde4c, Son, Syn3, Matk, Rab8b, Kif2a, Adam8, Bltp3b, Chil3

Down-regulated or lower (250):
Itgal, Fn1, Zwint, Nln, Gna12, Tnfrsf1a, Crip2, Elk3, Cdh13, Myct1, Myof, 1110038F14Rik, Slc16a10, 5031439G07Rik, Tbc1d30, Ap1g2, Stard8, Pxdn, Rapgef3, Ola1, Ptch2, Lpin1, Rps12-ps3, Ube2l6, Eml1,
Vangl1, Nudt13, Prcp, Mafb, Agfg2, Prmt7, Paqr7, Sigmar1, Rexo1, Amigo2, Tnfsf12, Ltbp4, Atic, Lamp1, Srgap2, Lsm10, LTO1, Limd1, Sdc3, Gm4332, Cybb, Arhgap1, Rab3il1, Stap2, GM43738,
Arhgef10l, Tmsb10b, H2-Aa, Psmb10, Hvcn1, Cd72, H1f2, Lhfpl2, Glb1, Atp6v1f, Rps2, Tbx2, Cxcl16, Gm20430, Crip1, Lmo2, Por, Capn2, Hacd3, Dapk2, Flna, Me2, Hdac7, Nr2f2, Col18a1,
Trim3, Lgals3, Rhod, Pgrmc2, Mef2c, Hcfc1, Tmem204, Nprl3, Pmepa1, Kif3c, Prrc2b, Rassf4, Bok, Adgrf5, Ca8, Pira1, Fcgr1, G3bp1, Grn, Clec1a, Loxl3, Plekho1, Ggta1, Fads3, Pcgf2,
Golga5, Nes, Ssx2ip, H1f3, Abhd17a, Il2rg, Rbp4, Aif1, Eif3b, Parp1, Slc61a1, Tnfsf13, Commd4, Rps6ka4, Tpgs2, Trappc4, Nfkb2, Hspa14, Chst7, Wars1, Spp1, Ackr3, Wdr41, Irf2bpl, S100a10,
Krt17, Lrp1, Dhodh, Degs2, Lpl, Ngp, Polr2a, H2-Eb1, Gpnmb, Plxnd1, Sf3a3, Slc9a5, Shq1, Ipo5, Mmaa, Ier5l, Mertk, Itga6, Gpr183, Ifi30, Ms4a4c, Elmo2, Hivep2, Atp5if1, Abl1,
Emp3, Trem2, Smad6, Lyz2, C1qb, Zfp710, Apln, Epb41, Atf5, Gja4, Rab7b, Efnb1, Ccr2, Galnt2, Maml3, Lgals1, Smad3, Cfap91, Cbfa2t3, H2-Ab1, Bcl2, Itm2c, Arhgap23, H1f4, Btnl9,
Ctsb, Dnajc4, Adgrl2, Blvrb, Sox18, Armcx4, B4galt4, Ly86, Klhl5, Rgs12, Acp6, Man1c1, Igfbp4, Mxra7, Hspg2, Serpinh1, Snx30, Nsun2, AIM1, Axl, Ddah2, Slc20a2, Mtss1, Htatip2, Sox12,
Ctsc, Jup, Kank2, C1qa, Slc9a9, Tcim, Plxnb2, Gramd1b, Tmsb10, Vim, Plvap, Sema6a, Scyl1, Adgre4, Nr1d1, Uap1l1, Nsmce3, Mrpl27, Rps2-ps10, Ccl21a, S100a4, Fam174b, Kif26a, Sgk1, Apoe,
Endou, Myo10, Ssbp3, Ccnd1, Ptger1, Wrap73, Acp2, Rasgef1b, Hadh, Ccl9, Ahnak, Rgs1, Ctss, Tifab, Homez, Mmrn2, Prkra, Zfp503, Nfic, Nit2, Slc48a1, Fgd2, Jpt1, Tcf3, Acvr1
